# YAP (DataSet_03_447)

Organism: Homo sapiens
Source: KnockTF
Method: differential expression after knockdown or knockout of a transcription factor or cofactor; direction is not given

Most changed genes, in the source's order (500):
PDCL2, WDR49, SLC26A9, C8orf74, LSAMP, IL5, KIAA0408, SLC2A5, LY86-AS1, DMC1, TEKT2, RUFY4, GP5, GJB7, IFNK, ARHGAP9, MTUS2, FUT6, HGF, SAG, MIR574, MORF4, TNNI2, PRAM1, STK32B,
FCN3, NHLH2, PDZK1, RGS18, ATP2B2, KLHL6, PDE6B, PSORS1C1, EYA4, MSR1, BTBD16, KLRB1, INHBC, INSM2, SKAP1, RTBDN, FAM3B, IL18RAP, MIR567, GCM1, LRRC17, PRSS3, PDXDC2P, HIPK4, CHI3L2,
CPNE5, SNORA62, HNRNPCL1, CELF3, LY75, MIR3138, TMPRSS11A, MYOZ2, VTRNA1-2, SPATA31J1, TRIM31, CYP2W1, SBF1P1, ENPP2, LHX3, GUCY2C, KRT83, GALNT9, DHRS4L1, GPR132, CLEC18A, MIR33B, NEUROD2, MIR643, ZSCAN5B,
TFF2, TEX13B, GUCY2F, TTTY13, FNDC7, KCNJ5, YAP1, GPR78, OIT3, ERN2, TSPAN11, ALB, CDHR1, IGF2, DCDC1, UPP2, IGFL3, SPSB3, GJA9, DAB1, DNASE2B, ANGPTL1, TFCP2L1, ESRG, UPK1B,
TM4SF19, DRD5, SLC34A2, COL25A1, RXFP1, PLEKHG4B, RAB3C, GABRP, TREM1, PGK2, KIF25, EVX1, ABRA, FAM135B, SLC24A2, GRIN1, C10orf67, FAM24A, LDHC, SCGB2A1, TSGA10IP, ART4, FGF7, MIR1276, NOXO1,
HS3ST2, TPPP3, SNORA37, NCAN, SYNGR4, CD33, DNAJB7, SLC38A5, RGS9, ITGB3, KLF17, ACTA1, LY6G5C, BRD7P3, MRGPRX4, UPK1A, ANGPTL3, OR4C6, DCC, FAM163A, GPAT2, TMIE, HCG11, SLC26A8, MIR30C2,
SHC3, ADAMTS13, CYP2C18, SYT13, SNORD9, ADAM21P1, ITPK1-AS1, HPR, STARD6, MIR1227, SLC8A2, MYT1, KCND3, FITM1, ELAVL3, KCNK3, FMO1, CPNE4, POU5F1P3, PDE1B, CDH15, SEZ6, SNORA38B, MATN4, SH2D2A,
UGT3A2, CPLX2, NKAIN3, SNORD116-19, PDIA2, FOXH1, RNU4ATAC, LGSN, PATE3, SERPINA6, FAM157B, BOLL, TRAPPC5, PTPRO, PLA2G10, FLNC, IL10RA, SAMD11, FAM43B, NR0B2, GNRHR2, S100A12, OLFML2B, TEDDM1, HSD11B1,
MIXL1, OR2L13, MAL, VWA3B, AFF3, RGPD4, LIMS2, HOXD4, CXCR1, SLC19A3, SCARNA6, LRRN1, CCR1, TLR9, PARP15, ARL9, PPEF2, SLC25A31, GDNF, C9, PCDHB3, HLA-J, ZBTB12, HLA-DPA1, CLIC5,
TBX18, MIR548N, LPL, PIWIL2, IDO2, MIR2053, FAM78A, ADRA2A, MIR4296, H19, SNORA54, P2RY6, LRTM2, KLRC4, BCAT1, KRT72, HOTAIR, SNORA49, TUBA3C, JPH4, KBTBD13, IGDCC3, WDR93, ANKRD26P1, MT1JP,
GGT6, RPL29P2, TEKT3, JSRP1, FSD1, OR7D2, ZNF98, GAPDHS, CD79A, RSPH6A, NLRP12, HRH3, COL20A1, MRAP, MIR659, BMX, WAS, NUDT10, ARHGAP4, KLRC2, COL24A1, SNORD124, FOLH1, NRXN2, MESP2,
DKKL1, NXF3, SPAG6, COL6A6, PACRG, ILDR2, C1orf105, KCNK17, STAG3L1, SOHLH2, ASPG, EIF3CL, FGF11, SNORD105, LDOC1, ACSM4, KRT74, ATOH8, SSTR1, ITGA10, C1orf54, MIR765, MIR559, LBX2, NEURL3,
PABPC1P2, ANKRD33B, RANBP3L, PDLIM4, HLA-L, ENPP3, ABCB1, FSCN3, CIMIP2A, ASCL2, MLNR, GRK1, SNORD116-7, HSF5, MIR199A1, HCST, RTN4RL2, SNORA75, DTHD1, RERGL, GLIS1, BTLA, ZNF208, SLC24A3, VNN1,
MUSTN1, HRH4, TNFRSF1B, ZNF467, UTS2, ANGPTL7, MGC27382, RXFP4, NTRK1, ATP1A2, ASTN1, SNORA16B, VN1R5, FER1L5, IHH, COL6A3, TMEM89, ITIH3, LRRC15, TACR3, TRPC3, HCRTR2, SNORA15, C8orf48, MORN5,
CRB2, PRRX2, BLNK, DEPDC7, LRRC10B, MFAP5, MIR26A2, RMST, DTX1, SLC39A2, PSTPIP1, ZSCAN10, STX1B, CCL22, NECAB2, GSDMA, MIR320C1, KLHL14, S1PR4, HSD17B14, MMP9, ANKRD30BP2, CSDC2, IL17REL, CPXCR1,
IRS4, PDZD4, CCR3, MEIG1, CHRNA10, PLA2G4D, POU5F2, TMEM63C, TAC4, MRO, TMEM190, CADPS, TFEC, ALDOB, PALM3, LHB, MYPN, ZNF474, AGXT, TLR10, MIR125B1, SNORD127, GDPD2, TSPAN2, PTPRC,
GFRA3, PRB3, GYS2, CAPN3, IL21R, GPR61, ADAMTS17, XYLT1, CHADL, OXCT2, PTPN22, GPR52, SCARNA3, CAPN9, SH2D6, TUBA3D, SLC38A11, AOX2P, SNORD82, CX3CR1, CDHR4, JAKMIP2, SLC36A3, NKX2-5, PLG,
STK31, CNTNAP2, GIMAP8, MIR23B, OR6C74, KCNK15, OLIG1, FRMPD4, RAB39B, SLC2A4, DLEC1, COL28A1, SNORA84, TMEM106A, FGF22, MMP2, ENPEP, PKD1L2, GGT1, GABRA2, THPO, CCNI2, PBOV1, SNORA19, MIR4312,
FOXJ1, DSC1, C19orf38, CD22, MIR3192, LMOD3, KLRC3, SNORA55, IGSF11, FBXL13, KRT79, CPA2, EDN2, B3GALT2, SNORD20, TMEM151B, FOLR3, SLC6A12, PDE4C, KLK9, CHGB, POU3F1, UCN, CPO, SLC38A3,
BHMT, C6orf141, MPPED2, RHOJ, LGI4, INPP5D, ELN, GLDN, KANK4, SLC3A1, PPP3R2, OR51I2, NGB, KCNQ2, SLC38A4, TMEM163, HRG, PNPLA1, PRPH2, LRRC4, BMPER, LIX1, PDE6C, ASAH2, RGS9BP
